Organism: Homo sapiens
Source: Harmonizome dataset Tahoe Therapeutics Tahoe 100M Perturbation Atlas
Set type: drug perturbation
Association: gene-drug perturbation associations by differential expression of gene following drug perturbation
Measurement: gene expression by RNA-seq

Increased expression (100):
CEMIP, SLC12A2, AREG, FAT1, GMDS, SPTBN1, EEF2, EXT1, MYO1E, TUBB4B, HNRNPA2B1, GAPDH, NFAT5, VCL, MACF1, LDHA, RNF145, VMP1, EPS8, MYH9, TCF7L2, MUC6, ITGA6, HSP90AB1, ONECUT3,
ATP2B1, TRIM2, FTH1, CENPF, AKAP13, HNRNPH1, VEGFA, PPP3CA, RPL23, TPM3, RACK1, CTBP2, RPL3, HSPA8, ARHGAP26, CD44, GAREM1, TNFRSF21, LMO7, UBE2H, LOC102724023, MUC13, SLC2A1, CEMIP2, TXNIP,
CSNK1A1, MYO5B, RNF43, MED13L, DSPP, MED13, APLP2, HSP90AA1, LGR4, SMAD2, LRCH1, HERPUD1, EIF4G2, USP53, SOX9, RAPGEF2, USP6NL, CCNL1, ZSWIM6, USP9X, PABPC1, B2M, INTS6, HIVEP2, ARIH1,
ITPRID2, SERPINB1, NRXN3, SLCO1B3-SLCO1B7, LRP6, NEBL, TPI1, SIK3, TNFRSF10B, CLCN3, PDZD8, HNRNPA1, CYP3A5, MBNL1, RPS3, PLS1, SRRM2, TMBIM6, RYBP, PCBP2, FOXP1, SFPQ, ITGB1, DPY19L1, DNAJC1

Decreased expression (100):
NPSR1, ATP1B1, TPT1, PTMA, FLNB, RPS6, ANXA2, S100A6, GCC2, AHNAK, ALCAM, NALF1, CD55, SLC35F3, GREB1L, TPM4, P4HA1, ACTG1, RPLP1, HSP90B1, SERPINE2, ANTXR2, CCND1, MUC17, RPS24,
PPARG, BCAT1, RNF217, RIN2, AGR2, FERMT1, EZR, MUC5AC, AGAP1, PTPRR, MAML2, ITGB4, PDE4D, PRSS3, FUT8, KLK10, ZMYND8, PIGR, GBE1, KPNB1, RPL7A, TMSB10, BTG1, ARHGAP5, CALB1,
RPLP0, BACE2, EHBP1, CANX, NFIA, ZNF33A, ESYT2, IER3, HDLBP, HMGB1, BZW1, GTF2IRD1, SBF2, RPL37, PARP4, DYNC2I1, FRMD5, EPCAM, CDC42BPA, SMARCC1, RPS16, PLCB4, TAF1D, DSG2, SH3D19,
RPL38, VDAC1, DEK, GRIN2B, CDK13, KCNK1, KLF3, IRF2BP2, KRT8, HDAC2, RPS6KA5, RPS27A, DLGAP1, TFF1, NSD3, TFF3, AHI1, BTBD9, RPL13A, FAF1, RPL34, GNB1, LIMS1, RRBP1, TMCC1

Set: Docetaxel_LS 180
Docetaxel perturbation in LS 180 cell line (Tahoe Therapeutics)
